Organism: Homo sapiens
Source: Harmonizome dataset CMAP Signatures of Differentially Expressed Genes for Small Molecules
Set type: small molecule perturbation
Association: gene-small molecule associations by differential expression of gene following small molecule perturbation
Measurement: gene expression by microarray

Increased expression (97):
CNIH3, RPL10, SIX1, ASPN, GBP1, HOXB9, KCNH6, SLC43A3, PHC1, SGCE, ADGRB1, FN1, PCCA, SHMT1, TMEM259, SERPINI1, GPR153, SIRT3, PXN, PLXND1, FLRT1, BLTP1, GLRX, SLC23A2, TFAP2A,
SWAP70, SS18, PLEKHM1, HABP2, ABHD6, ARHGDIA, VPS41, CCKAR, XRCC4, TMEM63A, ZNF778, TELO2, DKFZP434C153, GRM4, HFE, EDRF1, CAPN9, CTNNA2, ALDOB, SGK2, FAM30A, BIRC3, PCDHA6, EFNB3, BTG2,
KIR2DL3, PRKCH, DRICH1, IFIT1, HLA-G, SRRT, SEMA6B, ZNF304, BTF3P11, MATN1, GRM7, LTC4S, CDK10, DSC2, SMAD3, MRM1, MYL4, CALML3, ZNF134, IFI6, HNMT, HLA-J, MECOM, WDCP, FBXO21,
LLGL1, SP1, MYLK, PTPN21, PEX3, KRIT1, AMH, ZEB1, SPTLC2, QTRT1, B4GALT1, HMGA1, PDE6C, FLT4, CEP68, CD52, SLC7A8, TET3, TRIB2, PLEKHS1, SLC30A3, SCN10A

Decreased expression (100):
- ACAD10 (acyl-CoA dehydrogenase family member 10)
- AFF4 (ALF transcription elongation factor 4)
- AKR1C3 (aldo-keto reductase family 1 member C3)
- ARHGEF5 (Rho guanine nucleotide exchange factor 5)
- ATG9A (autophagy related 9A)
- C14orf132 (chromosome 14 open reading frame 132)
- C1GALT1 (core 1 synthase, glycoprotein-N-acetylgalactosamine 3-beta-galactosyltransferase 1)
- CAPN1 (calpain 1)
- CASP3 (caspase 3)
- CCDC85C (coiled-coil domain containing 85C)
- CCNL2 (cyclin L2)
- CCS (copper chaperone for superoxide dismutase)
- CDK5RAP2 (CDK5 regulatory subunit associated protein 2)
- CEBPA (CCAAT enhancer binding protein alpha)
- CEP70 (centrosomal protein 70)
- CES3 (carboxylesterase 3)
- CHKB (choline kinase beta)
- CIAO3 (cytosolic iron-sulfur assembly component 3)
- CIC (capicua transcriptional repressor)
- CLCN2 (chloride voltage-gated channel 2)
- CLDN4 (claudin 4)
- CRYL1 (crystallin lambda 1)
- DEPTOR (DEP domain containing MTOR interacting protein)
- DOCK4 (dedicator of cytokinesis 4)
- DUSP2 (dual specificity phosphatase 2)
- DYRK4 (dual specificity tyrosine phosphorylation regulated kinase 4)
- EDC4 (enhancer of mRNA decapping 4)
- ELOVL4 (ELOVL fatty acid elongase 4)
- ELP3 (elongator acetyltransferase complex subunit 3)
- ELSPBP1 (epididymal sperm binding protein 1)
- ERMAP (erythroblast membrane associated protein (Scianna blood group))
- FA2H (fatty acid 2-hydroxylase)
- FANCE (FA complementation group E)
- FMO4 (flavin containing dimethylaniline monoxygenase 4)
- FSD1 (fibronectin type III and SPRY domain containing 1)
- GATB (glutamyl-tRNA amidotransferase subunit B)
- GCNT1 (glucosaminyl (N-acetyl) transferase 1)
- GIT1 (GIT ArfGAP 1)
- GPATCH2L (G-patch domain containing 2 like)
- H2BC4 (H2B clustered histone 4)
- HIRA (histone cell cycle regulator)
- HMOX1 (heme oxygenase 1)
- HS3ST3A1 (heparan sulfate-glucosamine 3-sulfotransferase 3A1)
- IFT70A (intraflagellar transport 70A)
- IKZF5 (IKAROS family zinc finger 5)
- ITGA2 (integrin subunit alpha 2)
- KIAA0513 (KIAA0513)
- KIAA0753 (KIAA0753)
- KLHL26 (kelch like family member 26)
- LHX6 (LIM homeobox 6)
- LRP2 (LDL receptor related protein 2)
- MAP7D1 (MAP7 domain containing 1)
- MAP9 (microtubule associated protein 9)
- MBNL3 (muscleblind like splicing regulator 3)
- MFSD12 (major facilitator superfamily domain containing 12)
- MOSPD3 (motile sperm domain containing 3)
- NCAPH (non-SMC condensin I complex subunit H)
- NDE1 (nudE neurodevelopment protein 1)
- NECTIN3 (nectin cell adhesion molecule 3)
- NES (nestin)
- NLRX1 (NLR family member X1)
- NRGN (neurogranin)
- NUP62CL (nucleoporin 62 C-terminal like)
- OGFRL1 (opioid growth factor receptor like 1)
- OPN3 (opsin 3)
- OR7E47P (olfactory receptor family 7 subfamily E member 47 pseudogene)
- PKD2 (polycystin 2, transient receptor potential cation channel)
- POPDC3 (popeye domain cAMP effector 3)
- PREX2 (phosphatidylinositol-3,4,5-trisphosphate dependent Rac exchange factor 2)
- QPCT (glutaminyl-peptide cyclotransferase)
- RCBTB1 (RCC1 and BTB domain containing protein 1)
- RHBDF2 (rhomboid 5 homolog 2)
- RHPN1-AS1 (RHPN1 antisense RNA 1)
- RNF170 (ring finger protein 170)
- RWDD2A (RWD domain containing 2A)
- SIRAL2 (SIR2 antiphage like 2)
- SLC12A5 (solute carrier family 12 member 5)
- SPAG1 (sperm associated antigen 1)
- SPSB1 (splA/ryanodine receptor domain and SOCS box containing 1)
- SRPX (sushi repeat containing protein X-linked)
- STAG3 (STAG3 cohesin complex component)
- STEEP1 (STING1 ER exit protein 1)
- TMEM115 (transmembrane protein 115)
- TMPRSS3 (transmembrane serine protease 3)
- TNFSF9 (TNF superfamily member 9)
- TNKS2 (tankyrase 2)
- TPST2 (tyrosylprotein sulfotransferase 2)
- TRAPPC13 (trafficking protein particle complex subunit 13)
- TRMT13 (tRNA methyltransferase 13)
- TRMU (tRNA mitochondrial 2-thiouridylase)
- TRPC4AP (transient receptor potential cation channel subfamily C member 4 associated protein)
- TSPAN1 (tetraspanin 1)
- TSPYL2 (TSPY like 2)
- TUBA3C (tubulin alpha 3c)
- TXLNG (taxilin gamma)
- ZNF350 (zinc finger protein 350)
- ZNF480 (zinc finger protein 480)
- ZNF574 (zinc finger protein 574)
- ZNF668 (zinc finger protein 668)
- ZNF696 (zinc finger protein 696)

Set: gliclazide-5514
